Organism: Mus musculus
Source: Enrichr library RNA-Seq Disease Gene and Drug Signatures from GEO
Set type: genes differentially expressed between conditions of a GEO RNA-seq study
Resource: http://www.ncbi.nlm.nih.gov/geo/

Up-regulated or higher (497):
Atp5mj, 2410137M14Rik, 2610005L07Rik, Rtraf, 2810025M15Rik, 6820431F20Rik, AC152063, Aco2, Adarb2, Adat1, Adh5, Adpgk, Ahcy, Akr1a1, Alkbh1, Anapc2, Anp32a, Anp32b, Anxa6, Ap2m1, Arl6ip4, Atp5f1a, Atp5f1b, Atp5f1d, Atp5mc3,
Atp5mf, Atp5mk, Atp5pb, Atp5pd, Atp6v0d1, B3gnt7, Fndc10, Babam1, Banf1, Bcam, Bcat1, Bckdk, Bcl3, Bex3, Bop1, Bsg, Capns1, Capzb, Carm1, Cbx3, Ccar1, Ccdc124, Ccdc62, Ccn1, Ccnd3,
Cct2, Cct3, Cct7, Cct8, Cd2bp2, Cd59b, Cdc20, Cdc37, Cdk4, Cdt1, Cfdp1, Cfl1, Chmp2a, Chmp4b, Ckb, Cks1b, Clk1, Clk2, Clk3, Clpp, Cnn2, Cnot10, Coil, Cops6, Coro1b,
Cox4i1, Cox5b, Cox6b1, Cox6b2, Cox7c, Coxfa4, Csnk2b, Cstf3, Ctsd, Cyb5r1, Cyc1, Nopchap1, D930048N14Rik, Dad1, Dalrd3, Ddx39b, Dennd5b, Dgke, Dhx16, Dnajb14, Dnajc7, Dppa5a, Dync2i2, Eef1a1, Eef1b2,
Eef1d, Eef1g, Ehmt2, Eif2s2, Eif3f, Eif3g, Eif3h, Eif3i, Eif3k, Eif4a-ps4, Eif4ebp1, Eif5a, Enc1, Eno1b, Epha2, Erdr1x, Erh, Ermard, Etfb, Etv4, Ewsr1, Exosc5, Fabp3, Faf1, Fam193b,
Fau, Fgf4, Foxd3, Fscn1, Galk1, Gapdh, Gart, Gbx2, Get3, Gfer, Gfm2, Ggnbp2, Gid8, Glud1, Erhrt-ps, Gm10146, Gm10163, Gm10177, Gm10275, Uba52rt, Gm12191, Gm15459, Gm15500, GM15662, Rpl35rt,
GM20388, Gm21092, Gm28438, Gm29216, Gm29666, Gm5537, Gm5641, Gm6311, Rps7-ps3, Gm6483, Mymx, Gm7336, Gm7536, Gm8186, Gnai2, Gnb2, Gps1, Gpx4, Grip2, Gtf3a, H2-M5, H2aj, Hdac4, Hmgn1, Hnrnpm,
Hnrnpu, Hsp90b1, Hspa8, Hspe1, Icosl, Id1, Id2, Id3, Idh3b, Idh3g, Ier2, Ifitm1, Ifitm2, Ifitm3, Impdh2, Inhbb, Irf2bpl, Itga3, Kcmf1, Klf2, Klf4, Klf5, Klhdc4, Lamp1, Lamtor2,
Lars2, Ldhb, Lgals1, Llgl2, Llph, Lonp1, Ltbp4, Luc7l, Luc7l3, Lztr1, Macroh2a1, Mapk1ip1, Mcm5, Mcm7, Mdh1, Med20, Mettl16, Mettl27, Mfge8, Mib2, Micos10, Mif, Miip, Mkrn1, Mprip,
Mrpl10, Mrpl11, Mrpl2, Mrpl24, Mrpl38, Mrpl42, mt-Co1, mt-Co2, mt-Co3, mt-Cytb, mt-Nd1, mt-Nd3, mt-Nd6, Mta1, Mta3, Mtch1, Myc, Mycn, Myl6, Naca, Ncaph2, Ndufa11, Ndufa7, Ndufb8, Ndufs2,
Ndufs6, Ndufs7, Ndufv1, Nedd8, Nfib, Ngrn, Nhp2, Nlrp12, Nme1, Noct, Nop56, Nrm, Nsfl1c, Nt5dc2, Nudc, Nup85, Nutf2, Nutf2-ps1, Olig2, Oxa1l, Paics, Park7, Paxbp1, Pcbp4, Pcolce,
Pdap1, Pdia6, Pebp1, Pex6, Pfdn1, Pfdn2, Pfkl, Pfn1, Pgam1, Pgs1, Phf5a, Phgdh, Pim1, Pim3, Pip4p1, Pml, Pmm1, Pold1, Pold2, Polr2e, Porcn, Pou5f1, Ppia, Ppib, Ppp1ca,
Ppp1r14b, Ppp2r1a, Prdm14, Prdx2, Prdx6, Prelid1, Prmt1, Prpf31, Pskh1, Psma1, Psma4, Psma6, Psma7, Psmb1, Psmb3, Psmb4, Psmb5, Psmb6, Psmb7, Psmc1, Psmc2, Psmc3, Psmc4, Psmc5, Psmd1,
Psmd13, Psmd14, Psmd2, Psrc1, Pycr2, Rab24, Rac1, Rack1, Raly, Ran, Ranbp17, Rangap1, Rbbp7, Rbm14, Rbpms2, Rbx1, Rfc2, Rfc4, Rhoa, Rnaseh2a, Rpl10-ps3, Rpl10a, Rpl11, Rpl13, Rpl13a,
Rpl14, Rpl15-ps3, Rpl17, Rpl18, Rpl18a, Rpl19, Rpl22, Rpl23, Rpl24, Rpl26, Rpl27a, Rpl28, Rpl28-ps1, Rpl29, Rpl3, Rpl3-ps1, Rpl31, Rpl34, Rpl34-ps1, Rpl35a, Rpl36, Rpl36a-ps2, Rpl37, Rpl37a, Rpl38,
Rpl4, Rpl41, Rpl5, Rpl6, Rpl7, Rpl7a, Rpl8, Rpl9, Rplp0, Rplp2, Rps11, Rps12-ps3, Rps13, Rps14, Rps15, Rps15a, Rps16, Rps16-ps2, Rps17, Rps18, Rps19, Rps2-ps10, Rps20, Rps21, Rps23,
Rps23-ps1, Rps26, Rps27a, Rps28, Rps29, Rps3, Rps3a1, Rps3a3, Rps4x, Rps5, Rps6-ps4, Rps8, Rpsa, Rrp1, S100a11, Sec13, Senp3, Sf3b4, Sfn, Sfpq, Sgk1, Siva1, Slc25a1, Slc25a39, Slc29a1,
Slc2a3, Slc38a6, Smad7, Snrpa, Snrpd1, Snrpd2, Snrpd3, Snrpe, Snrpg, Snx17, Snx5, Socs3, Sod1, Sparc, Spry2, Spry4, Ssr2, Stip1, Stoml2, Stub1, Stxbp2, Sugt1, Supt5, Taf15, Tbc1d10b,
Tbx3, Tcte2, Tgif1, Tle5, Tm7sf3, Tmem181a, Tmem231, Tmem245, Tmem81, Tmppe, Tomm40, Top3b, Trp53, Tpt1-ps3, Trim28, Trmt1, Trmt112, Trmt1l, Trmt2a, Tuba1b, Tuba1c, Tufm, Uba52, Ube2v1, Ubxn1,
Ucp2, Uqcr11, Uqcrc1, Use1, Usp11, Usp48, Utf1, Vamp3, Vdac1, Wdr83os, Xab2, Xrcc1, Ybx1, Zc3h11a, Zc3h12a, Zfp367, Zfp553, Zfp57, Zfp710, Zic3, Zkscan1, Znrd2

Down-regulated or lower (497):
Zfp979, Bltp2, Abce1, Abl2, AC149090, Acin1, Acly, Actb, Actg1, Actr2, Aebp2, Aff4, Agfg1, Ago2, Ahctf1, Ak4, Akap1, Akap11, Akap12, Akap8, Alg13, Amd1, Anapc1, Ankrd11, Ankrd17,
Ankrd28, Ap1g1, Apc, Api5, Appbp2, Arglu1, Arhgap11a, Arid1a, Aspm, Asxl1, Atad2, Atf4, Atf7ip, Atic, Atp13a3, Atp1b1, Atp2a2, Atrx, Atxn7l3, Aurka, Azin1, Baz1b, Baz2a, Bclaf1, Bend3,
Birc6, Bptf, Brd2, Brwd1, Bzw1, Calm2, Cand1, Canx, Caprin1, Cbx5, Ccnb1, Ccnf, Ccng1, Cd164, Cdc27, Cdh1, Cdk12, Cdv3, Celf1, Cenpf, Cep192, Champ1, Chd1, Chd4, Chd8,
Chtop, Cltc, Cmtm4, Cnbp, Cnot1, Cnot6, Cnot9, Csde1, Cse1l, Csnk1a1, Csnk1d, Csnk2a1, Ctcf, Ctnnb1, Ctnnd1, Cul4b, Dcaf1, Dcp1a, Dcp2, Ddi2, Ddx18, Ddx21, Ddx3x, Ddx5, Ddx6,
Dhcr24, Dhx15, Dhx33, Dhx9, Dido1, Dis3, Dlc1, Dst, Dync1h1, Eaf1, Ect2, Eef2, Eif1a, Eif3a, Eif4a1, Eif4a2, Eif4b, Eif4g1, Eif4g2, Eif4h, Eif5, Elovl6, Enah, Eno1, Ep300,
Eprs1, Etf1, Etnk1, Fam168b, Fam169a, Fasn, Fat1, Fem1b, Flnb, Ftl1, Fubp1, Fzd7, G3bp1, G3bp2, Gab1, Gemin4, Gigyf2, Glul, Gm10123, Kpna2rt, Gm10359, Gm12671, Gm12918, Zfp980, Gm17131,
Gm20716, Zbed6, Gm4149, Gm42927, Gm4631, Gnl3, Gse1, Gspt1, H2az1, H3f3b, Haus6, Hcfc1, Hdlbp, Heatr1, Hectd1, Hells, Hexim1, Hic2, Hif1an, Hjurp, Hk2, Hmgb2, Hmgcr, Hmgcs1, Hmgn2,
Hmgxb4, Hmox1, Hnrnpa1, Hnrnpa2b1, Hnrnpd, Hnrnpdl, Hnrnpf, Hnrnph1, Hnrnpk, Hnrnpl, Hsp90ab1, Hspa4, Hspd1, Huwe1, Ifrd1, Igf2bp1, Impact, Ing5, Ints6, Ipo5, Ipo7, Ireb2, Ivns1abp, Jade1, Jarid2,
Jmjd1c, Jpt2, Kansl3, Kat6a, Kat6b, Kat7, Kdm2a, Kdm3a, Kdm5b, Kif11, Kif20a, Kif5b, Kmt2d, Knop1, Kpna1, Kpna2, Kpnb1, L1td1, Lamc1, Larp1, Larp4, Larp4b, Luzp1, Macf1, Mak16,
Manba, Map4k4, Mapk1ip1l, Mapk6, Mapre1, Mat2a, Matr3, Mbtd1, Mbtps1, Mcl1, Mcm10, Mdm4, Mdn1, Med13, Mepce, Mga, Mid1, Mki67, Mllt6, Mob1a, Morc3, Mreg, Msh6, mt-Atp8, mt-Nd4,
mt-Nd4l, Mtdh, Myh9, N4bp1, Naa15, Naa25, Naa50, Nabp1, Nap1l1, Nasp, Ncapg2, Ncor1, Nedd4, Nfe2l1, Nisch, Nmd3, Nop58, Npm1, Nsd1, Nsun2, Nucks1, Nucleolin, Nufip2, Nup153, Nup160,
Nup98, Ogt, Otud4, Pabpc1, Pabpc4, Papola, Patz1, Pbrm1, Pcbp1, Pcf11, Pcm1, Pcna, Pcnt, Pds5a, Peg10, Peg3, Phf3, Plec, Pogz, Poldip3, Polr1a, Polr1b, Polr2a, Pou2f1, Ppid,
Ppp1cb, Ppp1r10, Ppp1r15b, Ppp2r2a, Ppp4r2, Ppp4r3a, Ppp4r3b, Ppp6r3, Pprc1, Prpf4b, Prpf40a, Prpf8, Prr12, Prrc2a, Prrc2c, Psip1, Psmd7, Psme4, Ptbp1, Ptges3, Pum1, Pum2, Purb, Qki, Qrich1,
Rad21, Rad23b, Ranbp1, Ranbp2, Rbbp6, Rbm25, Rbm27, Rbm3, Rbpj, Rcor2, Rest, Rex2, Rfwd3, Rif1, Rnf4, Rnf44, Rpl10, Rpl15, Rpl31-ps8, Rpl39, Rplp1, Rps12, Rps2-ps6, Rps27, Rps6,
Rrn3, Rrs1, Rsl1d1, Rsrc2, Rsrp1, Rtn4, Rybp, Sall1, Sbno1, Scaf11, Scaf8, Scd2, Serbp1, Set, Setd1a, Setd2, Setd5, Setx, Sf3b1, Sf3b3, Sgo2a, Sin3a, Sinhcaf, Sirt1, Slc25a36,
Slc25a5, Slc38a2, Slc39a10, Slc6a6, Slf2, Smarca5, Smarcad1, Smarcc1, Smc2, Smc3, Smg1, Smg5, Smg7, Snrnp200, Son, Sox2, Sp1, Spred2, Sptan1, Sptbn1, Srcap, Srpk1, Srrm1, Srrm2, Srsf1,
Srsf10, Srsf2, Srsf3, Srsf5, Srsf6, Srsf7, Supt16, Suz12, Syncrip, Taok1, Taok2, Tasor, Tasor2, Tcea1, Tcerg1, Tead1, Tent4b, Tet1, Tet2, Tex10, Tfcp2l1, Tfdp1, Tfrc, Thrap3, Tjp1,
Tjp2, Tle4, Tmem131, Tmem72, Tmpo, Tnks, Tnks2, Tnpo1, Tnrc6a, Tns3, Tomm70a, Top2a, Topbp1, Topors, Tor1aip2, Tpr, Trim6, Trip12, Tsr1, Tubb5, Tubb4b, Txlna, Txnip, U2surp, Uba2,
Ubb, Ubc, Ube3a, Ubr5, Uck2, Uhrf1, Urb2, Usp10, Usp22, Usp34, Usp36, Usp37, Usp7, Usp9x, Uspl1, Utp20, Utp4, Vps4b, Wac, Wapl, Wdhd1, Wdr43, Wdr6, Wdr75, Wdr77,
Wnk1, Wsb1, Xpo1, Xpo4, Xpot, Ywhae, Ywhag, Zdbf2, Zfp207, Zfp281, Zfp42, Zfp518a, Zfp518b, Zfp532, Zfp600, Zfp646, Zfp91, Zfp106, Zfp296, Zfp462, Zfp568, Zfp740

Gene set: KH-CB19 Embryonic stem cells 2 hrs GSE57231
Study: GSE57231
